Organism: Homo sapiens
Source: Enrichr library LINCS L1000 Chem Pert
Set type: genes differentially expressed after treatment with a drug or compound
Resource: https://clue.io/

Up-regulated or higher (61):
- TAOK2 (TAO kinase 2)
- GNB1L (G protein subunit beta 1 like)
- APBA1 (amyloid beta precursor protein binding family A member 1)
- ZRSR2 (zinc finger CCCH-type, RNA binding motif and serine/arginine rich 2)
- ATRX (ATRX chromatin remodeler)
- CENPS (centromere protein S)
- ZYX (zyxin)
- XK (X-linked Kx blood group antigen, Kell and VPS13A binding protein)
- FPR2 (formyl peptide receptor 2)
- BLOC1S1 (biogenesis of lysosomal organelles complex 1 subunit 1)
- SLC14A2 (solute carrier family 14 member 2)
- FBXO11 (F-box protein 11)
- CASP1 (caspase 1)
- DTX2 (deltex E3 ubiquitin ligase 2)
- RPN1 (ribophorin I)
- ZNF821 (zinc finger protein 821)
- NR3C2 (nuclear receptor subfamily 3 group C member 2)
- CPNE6 (copine 6)
- LDLRAP1 (low density lipoprotein receptor adaptor protein 1)
- ZNF287 (zinc finger protein 287)
- UTP25 (UTP25 small subunit processome component)
- SEC61A2 (SEC61 translocon subunit alpha 2)
- SNTB2 (syntrophin beta 2)
- HTR3A (5-hydroxytryptamine receptor 3A)
- PNP (purine nucleoside phosphorylase)
- KCNF1 (potassium voltage-gated channel modifier subfamily F member 1)
- CASP10 (caspase 10)
- CCHCR1 (coiled-coil alpha-helical rod protein 1)
- IFNW1 (interferon omega 1)
- DHRS2 (dehydrogenase/reductase 2)
- ZPBP (zona pellucida binding protein)
- PMM2 (phosphomannomutase 2)
- SPATA6 (spermatogenesis associated 6)
- GMDS (GDP-mannose 4,6-dehydratase)
- ACOT7 (acyl-CoA thioesterase 7)
- LINC00574 (long independently transcribed non-coding RNA 574)
- ZNF93 (zinc finger protein 93)
- FERMT2 (FERM domain containing kindlin 2)
- PRL (prolactin)
- MACROH2A1 (macroH2A.1 histone)
- CRNKL1 (crooked neck pre-mRNA splicing factor 1)
- NUDT21 (nudix hydrolase 21)
- ZSCAN12 (zinc finger and SCAN domain containing 12)
- GABRP (gamma-aminobutyric acid type A receptor subunit pi)
- H2BC8 (H2B clustered histone 8)
- PRPF18 (pre-mRNA processing factor 18)
- HESX1 (HESX homeobox 1)
- NR3C1 (nuclear receptor subfamily 3 group C member 1)
- CYP2R1 (cytochrome P450 family 2 subfamily R member 1)
- HEXA (hexosaminidase subunit alpha)
- ZNHIT1 (zinc finger HIT-type containing 1)
- ZZEF1 (zinc finger ZZ-type and EF-hand domain containing 1)
- POLD4 (DNA polymerase delta 4, accessory subunit)
- C1orf35 (chromosome 1 open reading frame 35)
- CCDC170 (coiled-coil domain containing 170)
- ACSBG1 (acyl-CoA synthetase bubblegum family member 1)
- ZSCAN16 (zinc finger and SCAN domain containing 16)
- ALG12 (ALG12 alpha-1,6-mannosyltransferase)
- ASB9 (ankyrin repeat and SOCS box containing 9)
- ASPN (asporin)
- EPOR (erythropoietin receptor)

Down-regulated or lower (108):
- ZNF451 (zinc finger protein 451)
- ADARB1 (adenosine deaminase RNA specific B1)
- FOLH1 (folate hydrolase 1)
- DOP1A (DOP1 leucine zipper like protein A)
- DPF2 (double PHD fingers 2)
- HHLA1 (HHLA1 neighbor of OC90)
- NSUN6 (NOP2/Sun RNA methyltransferase 6)
- ACOX3 (acyl-CoA oxidase 3, pristanoyl)
- NENF (neudesin neurotrophic factor)
- DUSP3 (dual specificity phosphatase 3)
- MLF1 (myeloid leukemia factor 1)
- GPX1 (glutathione peroxidase 1)
- SPAG7 (sperm associated antigen 7)
- CLTC (clathrin heavy chain)
- ESR1 (estrogen receptor 1)
- TAF6 (TATA-box binding protein associated factor 6)
- KIFBP (kinesin family binding protein)
- IGFBP1 (insulin like growth factor binding protein 1)
- ELAC1 (elaC ribonuclease Z 1)
- ACTB (actin beta)
- DUT (deoxyuridine triphosphatase)
- CAPRIN1 (cell cycle associated protein 1)
- CEP85 (centrosomal protein 85)
- ABCC6 (ATP binding cassette subfamily C member 6)
- PDE4DIP (phosphodiesterase 4D interacting protein)
- CALML3 (calmodulin like 3)
- ZNF586 (zinc finger protein 586)
- FXYD3 (FXYD domain containing ion transport regulator 3)
- CLEC16A (C-type lectin domain containing 16A)
- CALCRL (calcitonin receptor like receptor)
- CCL18 (C-C motif chemokine ligand 18)
- IRF5 (interferon regulatory factor 5)
- TMEM109 (transmembrane protein 109)
- HDAC6 (histone deacetylase 6)
- PLD1 (phospholipase D1)
- KERA (keratocan)
- TM9SF3 (transmembrane 9 superfamily member 3)
- CLPP (caseinolytic mitochondrial matrix peptidase proteolytic subunit)
- CES3 (carboxylesterase 3)
- EID1 (EP300 interacting inhibitor of differentiation 1)
- ANPEP (alanyl aminopeptidase, membrane)
- PHC1 (polyhomeotic homolog 1)
- MYL9 (myosin light chain 9)
- TDRD3 (tudor domain containing 3)
- GPR137 (G protein-coupled receptor 137)
- YRDC (yrdC N6-threonylcarbamoyltransferase domain containing)
- BCAR3 (BCAR3 adaptor protein, NSP family member)
- C11orf58 (chromosome 11 open reading frame 58)
- HLA-DMB (major histocompatibility complex, class II, DM beta)
- GUCY1A2 (guanylate cyclase 1 soluble subunit alpha 2)
- ANKRD12 (ankyrin repeat domain 12)
- GM2A (ganglioside GM2 activator)
- LAGE3 (L antigen family member 3)
- ALOX5AP (arachidonate 5-lipoxygenase activating protein)
- CLN3 (CLN3 lysosomal/endosomal transmembrane protein, battenin)
- NPAS2 (neuronal PAS domain protein 2)
- DDX4 (DEAD-box helicase 4)
- MELK (maternal embryonic leucine zipper kinase)
- CLDN11 (claudin 11)
- ABCG1 (ATP binding cassette subfamily G member 1)
- TSPAN3 (tetraspanin 3)
- CD58 (CD58 molecule)
- ITCH (itchy E3 ubiquitin protein ligase)
- NPR2 (natriuretic peptide receptor 2)
- BRCA2 (BRCA2 DNA repair associated)
- CASKIN2 (CASK interacting protein 2)
- EHMT1 (euchromatic histone lysine methyltransferase 1)
- KHDRBS2 (KH RNA binding domain containing, signal transduction associated 2)
- TP53BP1 (tumor protein p53 binding protein 1)
- GADD45B (growth arrest and DNA damage inducible beta)
- ALDH18A1 (aldehyde dehydrogenase 18 family member A1)
- IQGAP1 (IQ motif containing GTPase activating protein 1)
- SYPL1 (synaptophysin like 1)
- CIZ1 (CDKN1A interacting zinc finger protein 1)
- GNAQ (G protein subunit alpha q)
- ADCY1 (adenylate cyclase 1)
- ASAH1 (N-acylsphingosine amidohydrolase 1)
- ING1 (inhibitor of growth family member 1)
- DCAF8 (DDB1 and CUL4 associated factor 8)
- CDC16 (cell division cycle 16)
- RHOV (ras homolog family member V)
- CD81 (CD81 molecule)
- FLJ42627 (uncharacterized LOC645644)
- ARID5B (AT-rich interaction domain 5B)
- APBB2 (amyloid beta precursor protein binding family B member 2)
- CTRL (chymotrypsin like)
- APIP (APAF1 interacting protein)
- DHRS12 (dehydrogenase/reductase 12)
- CLOCK (clock circadian regulator)
- AMD1 (adenosylmethionine decarboxylase 1)
- CA4 (carbonic anhydrase 4)
- INF2 (inverted formin 2)
- EP300 (EP300 lysine acetyltransferase)
- C14orf93 (chromosome 14 open reading frame 93)
- NPHP4 (nephrocystin 4)
- RBM6 (RNA binding motif protein 6)
- NALF2 (NALCN channel auxiliary factor 2)
- ATF4 (activating transcription factor 4)
- WASF3 (WASP family member 3)
- ALX1 (ALX homeobox 1)
- KAT6A (lysine acetyltransferase 6A)
- LSR (lipolysis stimulated lipoprotein receptor)
- CCL5 (C-C motif chemokine ligand 5)
- KHDRBS1 (KH RNA binding domain containing, signal transduction associated 1)
- UBR5 (ubiquitin protein ligase E3 component n-recognin 5)
- NMT1 (N-myristoyltransferase 1)
- CDKN1A (cyclin dependent kinase inhibitor 1A)
- KIF14 (kinesin family member 14)

Set: CPC007 HT29 24H-BRD-K27484191-10.0
